Silenced gene: ARHGEF9
Species: Homo sapiens
Database: CM4AI KOLF21J CRISPRi Gene Perturbation Atlas, Harmonizome

Up-regulated genes (224):
ABCA8, ABCC12, ABCG5, ACKR2, ADAM29, ADGRD1, ADH1A, ADRB1, AGT, AHSG, ANKRD61, ANPEP, ARSF, ASMT, ASNSD1, ASPG, B3GNT8, BBS5, BCHE, BEAN1, BPIFC, BTC, C19orf67, C1orf105, C1orf162,
C1QTNF9, C2CD4A, C2orf68, CAMP, CD19, CD8B, CDCA8, CELF3, CFAP206, CFAP65, CFAP99, CHRFAM7A, CIMAP1B, CIMIP4, CIROZ, CLEC4C, CLUL1, CNOT12, CNTD1, CNTFR, COX8C, CSTF2T, CT55, CTAGE6, CX3CR1,
CYP26A1, CYP2C18, DECR1, DFFB, DPF3, DUSP10, EDNRB, ELFN2, EPHA10, EPO, FAM177B, FAM180A, FAM187B, FATE1, FGFBP2, FOLR1, FOXD4L5, FPR1, GATA2, GJA9, GJD2, GMNC, GNG10, GOLGA8N, GPAT2,
GPATCH11, GPR22, GPRC5A, GRIN1, GRIN3B, GYG2, H2BC21, HACD3, HEBP2, HGD, HIPK1, HIPK3, HPGDS, HTR1B, HTRA4, IFIT1B, IHO1, IL22RA1, IL3RA, IL5, INSRR, ISLR, ISM2, ITGA10, ITGB1BP2,
ITIH4, JAML, JUP, KCNC2, KCNK16, KCNU1, KIF4B, KITLG, KLF2, KLHL34, KLK15, LANCL3, LHX5, LMO2, LRG1, LRRC14B, LSR, LST1, LUC7L3, MAS1, MIP, MPL, MRGPRE, MS4A13, MYADM,
MYOM2, NCSTN, NECTIN4, NOG, NOLC1, NOTCH2NLR, NOXO1, NPB, NR2F1, NTM, NTRK2, NUTM2B, OIT3, OR10A6, OR52H1, OR56A3, P2RY13, PAN3, PAPOLB, PATE2, PDRG1, PGLYRP3, PGR, PHF23, PIK3R6,
PLA2G4B, PLCH2, PLK5, PLPP4, PLXNB3, PMAIP1, PNLIPRP2, POU1F1, PPP1R10, PRB2, PRDM13, PRDM9, PRSS38, PTGS1, RANBP3L, REC114, RERGL, RHBDF2, ROBO4, S100A5, SERPINB3, SERPINC1, SH3TC2, SHC4, SIRPB2,
SIX2, SKA2, SLC10A6, SLC22A10, SLC22A6, SLC26A3, SLC27A2, SLC2A2, SLC33A2, SLC52A1, SMCO4, SOWAHB, SP6, SPATA18, SPMIP9, SPRYD4, SQSTM1, STRBP, STRC, STRIT1, SUSD2, SYT15, TAS1R3, TEK, TEX29,
TGIF1, TIE1, TLR5, TMA7B, TMEM176B, TMEM217, TMEM230, TMEM232, TMIGD3, TP53INP1, TRPM1, TWSG1, UNC93A, UTS2R, VPS9D1, WARS2, WDR97, WNT3A, ZBTB1, ZNF726, ZNF736, ZNF835, ZNF860, ZPLD1
